PLAGL2 DEFICIENCY MOUSE GSE9123 CREEDSID GENE 166 UP
Mus musculus (genes given as human orthologs), ChEA3 benchmark signatures

Content: genes that go up after a single transcription factor is knocked out, knocked down or overexpressed (GEO study)

Genes (242):
RPL13, KRT19, SLC26A6, SFXN1, COX7A1, MYL9, MYO1A, YBX3, SNHG8, FGG, GSTM3, EMP1, OXCT1, H3-3B, ALPI, DNASE1, AQP1, CDA, PTGR1, PEPD, ADH1A, CYB5B, SEPTIN5, S100A11, COL6A1,
IDH1, DBI, GSTM1, LYPD8, RPL35, RPS23, CORO2A, SULT2B1, MTARC2, ANPEP, KLF4, TM4SF5, MDH2, POR, PAPSS2, VIM, RPL36, RPSA, IFITM3, GPX1, S100A10, RPL11, RPL3, SCIN, ALDH9A1,
NUDT4, RPL23A, ANO6, ADSS2, REG4, VNN1, FOS, PKM, EEF2, ALDH3A2, HINT1, S100A6, SLC4A7, RPL28, MUC3A, HSP90AB1, DMBT1, SLC13A2, TMEM86A, S100G, GPT, UBALD2, VIL1, NARS1, RHOB,
GPX4, PIGQ, ACY1, GGT1, AHCY, GSR, TDP2, STK17B, TMEM230, ACOX1, MGST3, SLC25A5, BCL2L15, DGAT1, APOA1, PEBP1, RETSAT, PPP1CC, H1-0, SPCS2, APOC2, PHGR1, CHDH, RFK, PLA2G12B,
LEAP2, TMEM98, RPL10, RPL14, SPINK4, COL4A1, PRR13, EPHX2, LGALS3, LGALS9, GSTO1, IL5, CYB5A, SLC25A24, MEP1B, PGRMC1, TFF3, GSTA1, BEX1, LDHA, P4HB, ABCD3, MAPK13, RBP2, SGK1,
CLDN3, GSTA2, KRT20, LASP1, SULT1B1, ALDH1A1, GSDMD, BNIP3, CFL1, UGDH, URAHP, GPX2, NLRP6, MGAM, SLC35G1, RPLP0, ATP8B1, CNN3, UBC, CYP2S1, RPL22, DSTN, PGAM1, EFHD2, ABCG5,
CKB, RPL39, PIGR, TPI1, TUBA1A, APOA2, SPINT2, LGALS2, FNBP1L, TSPAN8, PRDX1, ACE, ADH4, GAPDH, OCIAD2, COL3A1, CYB5R3, ENPEP, RPL4, MYH14, MGST1, TSC22D1, PNP, TMIGD1, JPT1,
PCNA, GSTP1, TPM4, ZG16, PLAC8, IL18, TGFBI, PPA1, CTH, ARL5A, ANXA2, FABP6, BPNT1, CD24, GSTM2, SLC5A1, ALDOA, ARG2, EGLN3, RPS17, B4GALNT2, ANP32B, SCP2, RPS24, SLC27A2,
TXNRD1, CGREF1, RPLP2, GUCA2B, AOC1, DPEP1, PLGRKT, TUBA1B, CS, B2M, PDZK1, XIST, FAM3B, FAT1, PRPSAP1, MT1A, DHRS1, MGST2, UBQLN2, HSD17B11, LUM, RPL7, LGALS1, AK3, GNA11,
HSD17B4, CRIP1, BTG1, EDF1, RPS10, TKT, KRT8, TAGLN, MT2A, TMEM45B, ACTG1, ACTG2, MS4A10, STARD10, ALB, SREBF1, MPTX1
